Organism: Homo sapiens
Source: Enrichr library LINCS L1000 Chem Pert
Set type: genes differentially expressed after treatment with a drug or compound
Resource: https://clue.io/

Up-regulated or higher (95):
- NEU2 (neuraminidase 2)
- HEBP1 (heme binding protein 1)
- HTR3A (5-hydroxytryptamine receptor 3A)
- ITGB1BP1 (integrin subunit beta 1 binding protein 1)
- LSM14A (LSM14A mRNA processing body assembly factor)
- LRPAP1 (LDL receptor related protein associated protein 1)
- DGCR6L (DiGeorge syndrome critical region gene 6 like)
- HTR5A (5-hydroxytryptamine receptor 5A)
- ATRAID (all-trans retinoic acid induced differentiation factor)
- ACAA2 (acetyl-CoA acyltransferase 2)
- ASB4 (ankyrin repeat and SOCS box containing 4)
- EI24 (EI24 autophagy associated transmembrane protein)
- ITGA8 (integrin subunit alpha 8)
- LOC440434
- CNOT1 (CCR4-NOT transcription complex subunit 1)
- NPR1 (natriuretic peptide receptor 1)
- IMPG1 (interphotoreceptor matrix proteoglycan 1)
- EIF3B (eukaryotic translation initiation factor 3 subunit B)
- RAB3GAP2 (RAB3 GTPase activating non-catalytic protein subunit 2)
- BTF3P11 (basic transcription factor 3 pseudogene 11)
- TAF9B (TATA-box binding protein associated factor 9b)
- GDF10 (growth differentiation factor 10)
- TMEM59L (transmembrane protein 59 like)
- NFIB (nuclear factor I B)
- FOXC2 (forkhead box C2)
- NPRL3 (NPR3 like, GATOR1 complex subunit)
- COPZ1 (coat protein complex I subunit zeta 1)
- KAZN (kazrin, periplakin interacting protein)
- CCHCR1 (coiled-coil alpha-helical rod protein 1)
- NOP14-AS1 (NOP14 antisense RNA 1)
- GFI1 (growth factor independent 1 transcriptional repressor)
- ARMC6 (armadillo repeat containing 6)
- AP2B1 (adaptor related protein complex 2 subunit beta 1)
- NCR3 (natural cytotoxicity triggering receptor 3)
- NUDT2 (nudix hydrolase 2)
- IL16 (interleukin 16)
- GZMK (granzyme K)
- ARPC2 (actin related protein 2/3 complex subunit 2)
- NUDT21 (nudix hydrolase 21)
- KATNA1 (katanin catalytic subunit A1)
- ADRA1A (adrenoceptor alpha 1A)
- FBXO24 (F-box protein 24)
- TAOK2 (TAO kinase 2)
- DDIT4 (DNA damage inducible transcript 4)
- RASA1 (RAS p21 protein activator 1)
- DDX31 (DEAD-box helicase 31)
- GSAP (gamma-secretase activating protein)
- KBTBD2 (kelch repeat and BTB domain containing 2)
- CTRB2 (chymotrypsinogen B2)
- CDH8 (cadherin 8)
- SEC63 (SEC63 protein translocation regulator)
- KRT4 (keratin 4)
- INF2 (inverted formin 2)
- HACL2 (2-hydroxyacyl-CoA lyase 2)
- SND1-IT1 (SND1 intronic transcript 1)
- EXT1 (exostosin glycosyltransferase 1)
- TAPBPL (TAP binding protein like)
- ESR1 (estrogen receptor 1)
- KRT16 (keratin 16)
- FRMPD1 (FERM and PDZ domain containing 1)
- ENTPD4 (ectonucleoside triphosphate diphosphohydrolase 4)
- AOX1 (aldehyde oxidase 1)
- CRCP (CGRP receptor component)
- CCL17 (C-C motif chemokine ligand 17)
- KCNJ13 (potassium inwardly rectifying channel subfamily J member 13)
- HSPA1L (heat shock protein family A (Hsp70) member 1 like)
- PIP (prolactin induced protein)
- CAPZA2 (capping actin protein of muscle Z-line subunit alpha 2)
- PPIA (peptidylprolyl isomerase A)
- OGFOD1 (2-oxoglutarate and iron dependent oxygenase domain containing 1)
- PDE4DIP (phosphodiesterase 4D interacting protein)
- GNL3L (G protein nucleolar 3 like)
- BAP1 (BRCA1 associated deubiquitinase 1)
- UBQLN2 (ubiquilin 2)
- ETV2 (ETS variant transcription factor 2)
- DCAF8 (DDB1 and CUL4 associated factor 8)
- HLTF (helicase like transcription factor)
- EPRS1 (glutamyl-prolyl-tRNA synthetase 1)
- NPHS1 (NPHS1 adhesion molecule, nephrin)
- JMJD7 (jumonji domain containing 7)
- CCND1 (cyclin D1)
- CA3 (carbonic anhydrase 3)
- IFNGR1 (interferon gamma receptor 1)
- CLEC10A (C-type lectin domain containing 10A)
- MAGI1 (membrane associated guanylate kinase, WW and PDZ domain containing 1)
- INHBE (inhibin subunit beta E)
- KCNJ12 (potassium inwardly rectifying channel subfamily J member 12)
- CNPPD1 (cyclin Pas1/PHO80 domain containing 1)
- ATXN10 (ataxin 10)
- KIF22 (kinesin family member 22)
- TBX2 (T-box transcription factor 2)
- APOE (apolipoprotein E)
- CARD8 (caspase recruitment domain family member 8)
- IL21R (interleukin 21 receptor)
- HSPG2 (heparan sulfate proteoglycan 2)

Down-regulated or lower (129):
CDK16 ATP9A FGFR2 ADGRE3 TIMM17B ATP6V1D GPATCH3 FRAT1 GUCY1A2 PRY IKBKE OR10J1 CDC25B CHRNG CAPNS1 TMA16 COL5A1 ADGRB1 CACNA1I CRISP3 CEP85 CALY PAFAH1B3 STAT5B GABRR2
KIFBP CENPA H2AZ2 DNPH1 CACFD1 GNG5 DENR CRK BRCA2 ADCK2 GNB3 MYL9 HFE PRKACA CDC25A CLTC DGKA ADRB2 NPBWR2 LSR ASTN1 CD86 NGRN CYP2D6 KNOP1
EIF4EBP1 CRYBB1 ARHGAP35 CENPC ASB1 CYP1A1 ZNF862 BAD AGXT ARF5 PSME2 C2CD2 KHDRBS3 CDV3 KAT7 CALML5 PROS1 TOR1A CALR CIAO3 SLC35F6 CDK2 FOLH1 MAPKBP1 ADCY1
GABPB1 CEBPB GNAS ESRRA JMJD6 GFI1B EPS8 CDK10 LAGE3 ITGB5 WDR83OS ZC2HC1C APOC4 CD7 C6orf62 CES3 CDKL5 AMIGO2 TFDP1 CYP2C9 THAP11 IL1B DEGS1 CETN3 DAXX
RAB27A DPY19L2P2 ADAM5 IARS2 CHIC2 IL27RA EML3 KPLCE ASS1 RPL39L TOP2A NENF COL1A1 CPNE6 ERBB2 BAHD1 ARMC8 CAPRIN1 DUSP3 ATP5PB ACTR5 GATA3 FLJ42627 GRK3 MAPKAPK5
RBPJ GP9 RRP8 ATP5MJ

Set: CPC016 A549 24H-teniposide-10.0
